Gene set: Silydianin
Species: Homo sapiens
Database: Enrichr library LINCS L1000 Chem Pert Consensus Sigs
Set type: genes differentially expressed after treatment with a drug or compound
Resource: https://maayanlab.cloud/sigcom-lincs/#/Download

Up-regulated or higher (245):
ABCA3, ACAT2, ACOT7, ADH1C, ADH5, ADK, AHCY, AICDA, AKR1D1, ALDOC, ANXA6, APBB1IP, APOLD1, AQP4, ARL3, ARNT2, ARPC5, ARSJ, ATOX1, BAG5, BANK1, BCHE, BIRC3, BLNK, C4BPA,
C9, CA12, CACNA2D2, CAPNS1, CAPZB, CCL20, CCNE2, CD52, CD59, CD79B, CDC6, CDK14, CETN2, CFHR4, CHRNA9, CIAO3, CKS2, CLU, COG7, COMMD8, COX6B1, CPB2, CRIP1, CRK, CRP,
CSRP2, CSTB, CXCL1, CXCL2, CXCL3, CYP2C18, DRAM1, DSCC1, DSN1, DYNLL1, E2F2, E2F8, EEF1A2, EIF5, ELOB, ERGIC3, ESR1, EZR, FABP1, FABP7, FBN2, FBXO5, FCN3, FGFR2, FGG,
FHL1, FIS1, FOXG1, FUCA1, FXYD3, GAP43, GINS2, GJA1, GSTP1, GTF2F2, GTF3A, HAL, HAMP, HAT1, HEY1, HMGN2, HMGN5, HOPX, HP, HPGD, ID1, ID3, IDI1, IFI44, IFI44L,
IFI6, IFIH1, IFIT1, IGF2BP3, IGFBP2, IL17RB, IL33, INSIG2, IRF7, ISG15, ITGB3, ITIH3, JAG1, KCNE4, KCTD12, KLHL41, KMO, KRT13, LDB2, LGALS4, LMO2, LRRC17, MAD2L1, MAP3K7CL, MBL2,
MCL1, MED6, MEF2C, MREG, MRPL57, MRPS16, MS4A1, MSLN, MSMO1, MSX1, MTERF1, MYBPC1, MYH2, MYL1, MYL2, NDP, NPIPB3, NR2F1, NR3C1, NREP, NRGN, NRN1, NSL1, NUSAP1, OAS1,
OGFOD1, OLFM1, ORC6, PAPSS2, PCCA, PCLO, PCOLCE2, PFKL, PI3, PITPNB, PITX2, PKIA, PLEKHF2, PLGRKT, PLIN3, POLR2I, POLR2L, POU2AF1, POU4F1, PPID, PRMT1, PRSS12, PTHLH, PTX3, QPCT,
QRSL1, RBM34, RBMX, REL, RELB, RETREG1, RFC3, RFTN1, RFWD3, RHCG, RMI1, RNF125, ROBO1, RPS26, RRM2, RSL1D1, SAP30, SDC4, SELENOT, SERF2, SFTPA2, SFTPB, SFTPC, SFTPD, SH3BGRL,
SHCBP1, SLC1A1, SLC26A3, SLC38A4, SLC6A14, SLPI, SMAD1, SNCAIP, SOX9, SPIB, SSBP2, STC2, TAGLN2, TARBP1, TCF4, TCIM, TCL1A, TFF3, TFPI, TGIF2, TLR4, TMEM100, TMSB15A, TNNC1, TPI1,
TPM3, TPST2, TRAPPC2L, TREM1, TRIM32, TRIM9, TRMT5, TSC22D1, TSPAN8, TTN, TUBA1A, TUBB, TXNDC9, TYRP1, UBE2G2, UGT2B4, VNN1, WEE1, ZNF267, ZNF586

Down-regulated or lower (247):
ABCA8, ABHD4, ACSL1, ACTA2, ACTG2, ADA2, ADCY1, ADCY7, ADGRG6, ADH1B, ADIPOQ, ADM, AEBP1, AGAP1, AKR1B1, AKR1C1, AKR1C2, AKR1C3, ALDH1A1, ALDH1A3, ALDH3A1, ALG8, ALOX5AP, ANGPTL2, AOC3,
APOD, ASNS, ASRGL1, ASS1, ASXL2, ATF3, AXL, AZGP1, BEX4, BICC1, BRD4, BTN3A3, C1QB, C1QTNF3, C1R, C2CD2, C3, CAPN2, CASP10, CAVIN1, CCN2, CCN5, CD163, CD300A, CD36,
CD8A, CFB, CHAC1, CHGB, CHRDL1, CIDEC, CILP, CLEC2B, COL10A1, COL15A1, COL16A1, COL9A2, COLEC12, COMP, CREB3L2, CRISPLD2, CRYAB, CSGALNACT1, CTSK, CTSZ, CX3CR1, CYTL1, DCN, DDIT3, DLC1,
DLD, DNAJC6, DPP4, EGR1, EIF1AY, ELN, ELOVL5, ENPP1, EPB41L3, EPCAM, EPHB6, ESYT1, FABP4, FAP, FBLN1, FBLN2, FCER1G, FMOD, FN1, FNDC3B, FYB1, G0S2, GAB2, GABARAPL1, GALC,
GAS1, GMPR, GNA15, GPNMB, GPR171, GREM1, GSDMB, GZMB, HBB, HBD, HLTF, HMOX1, HOXC6, HSPA9, IDO1, IFRD2, IKZF1, IL10RA, INHBA, INHBB, IRS1, ITGB2, ITIH5, ITPR3, KDM5D,
KDM7A, KIF13B, KIF1B, KIF5B, KLF13, KLK11, KRT7, LACTB2, LAMB1, LCN2, LEF1, LMOD1, LPXN, LYZ, MAMLD1, MAP7, MBP, MDFIC, MEIS2, MFHAS1, MLXIP, MMP3, MORC4, MT1M, MXRA5,
MXRA7, MYLK, MYOF, MYRF, NCOA2, NLRP2, NLRX1, NRP1, OGT, OLR1, PABPC4, PAN2, PDGFRA, PDZK1IP1, PERP, PGGHG, PHACTR2, PIEZO1, PIM1, PIP4K2A, PLA2G2A, PLAAT3, PLIN1, PLIN2, PMP22,
PPARG, PRKAR2B, PRR5, PTGIS, PTPN7, PTPRN2, PXDN, RAB11FIP2, RABGGTB, RAP1GAP2, RBP1, RBP4, RBPMS, REG3A, REXO2, RGCC, RHOBTB3, RIN3, RNASE1, RNF144A, RPL39L, S100A8, S100A9, S100P, SAT1,
SERPINF1, SERPING1, SFRP1, SFRP4, SLC38A1, SLC3A2, SLC5A6, SLC7A5, SNAI2, SNAP25, SORBS1, SPATA20, SPON1, SPON2, SPP1, SQSTM1, SRC, STAM, STAT5A, SVEP1, SVIL, TAGLN, TARP, TBC1D16, TCN1,
TGFBI, TGFBR3, THBS4, TIMP3, TMEM123, TNC, TPD52L1, TPP1, TPSAB1, TPSB2, TRIM29, TRPM2, TYROBP, UBR4, UGDH, UPK1B, VPS13C, VTCN1, WNK1, YBX3, ZBTB20, ZZEF1
